Organism: Homo sapiens
Source: Enrichr library Diabetes Perturbations GEO 2022
Set type: genes differentially expressed in disease samples or models against controls
Resource: https://appyters.maayanlab.cloud/#/Gene_Expression_T2D_Signatures

Up-regulated or higher (89):
ACLY, ACOT11, AICDA, AIRE, APOA4, APOC3, ASPG, BSPRY, BUB1, CAMP, CCR6, CD177, CD40LG, CEND1, CLNK, CPN2, CPT1B, CRISP1, CSRP3, CYP1A1, DDI2, DIO2, DNAJC22, DSCAML1, DYRK3,
ELFN1, ELOVL3, ELOVL6, F9, FABP1, FABP2, FABP3, FGF21, GABRA6, GK, GREM1, HEATR9, HEPHL1, IL12RB2, IL22RA2, ITGA2, JCHAIN, KCNA3, KCNIP4, KIF26B, KLF1, L1TD1, LARS2, LPAR5, LRRC63,
MAB21L2, MAB21L3, MGAM, MMP7, MOAP1, MS4A2, MST1, MYO3B, NXPH1, OOSP1, PCDHGA10, PCDHGA5, PLPPR5, PPIL6, PRAP1, PRG2, PRG3, PVRIG, RBP2, REC114, RNF186, SH2D5, SHROOM1, SLC13A2, SLC15A2,
SLC27A2, SLC2A5, SLC9A7, SLN, SPATA17, SYNPR, TM4SF5, TMEM171, TMPRSS3, TRAT1, UBASH3A, UCP1, ULBP1, VIPR2

Set: GSE149468 Fasting-8Hrs Mm SubcutWAT
Study: GSE149468
